Vortioxetine_A-427
Homo sapiens, Harmonizome dataset Tahoe Therapeutics Tahoe 100M Perturbation Atlas

Vortioxetine perturbation in A-427 cell line (Tahoe Therapeutics)

Set type: drug perturbation
Association: gene-drug perturbation associations by differential expression of gene following drug perturbation
Measurement: gene expression by RNA-seq

Increased expression (100):
- AREG (amphiregulin)
- PHLDA1 (pleckstrin homology like domain family A member 1)
- EEF2 (eukaryotic translation elongation factor 2)
- SLC38A2 (solute carrier family 38 member 2)
- POTEF (POTE ankyrin domain family member F)
- CCNL1 (cyclin L1)
- PCBP2 (poly(rC) binding protein 2)
- CCN2 (cellular communication network factor 2)
- LOC112694756 (uncharaterized LOC112694756)
- PABPC1 (poly(A) binding protein cytoplasmic 1)
- RPL3 (ribosomal protein L3)
- PTMS (parathymosin)
- EGR1 (early growth response 1)
- HSP90AB1 (heat shock protein 90 alpha family class B member 1)
- YBX1 (Y-box binding protein 1)
- HDGF (heparin binding growth factor)
- BRD2 (bromodomain containing 2)
- PFN1 (profilin 1)
- TSC22D2 (TSC22 domain family member 2)
- PCM1 (pericentriolar material 1)
- RPL4 (ribosomal protein L4)
- SSRP1 (structure specific recognition protein 1)
- PLK2 (polo like kinase 2)
- EIF4G1 (eukaryotic translation initiation factor 4 gamma 1)
- HLA-A (major histocompatibility complex, class I, A)
- SLC2A3 (solute carrier family 2 member 3)
- HNRNPA1 (heterogeneous nuclear ribonucleoprotein A1)
- UAP1 (UDP-N-acetylglucosamine pyrophosphorylase 1)
- ZSWIM6 (zinc finger SWIM-type containing 6)
- ARL5B (ARF like GTPase 5B)
- EEF1G (eukaryotic translation elongation factor 1 gamma)
- ATP5F1B (ATP synthase F1 subunit beta)
- DDIT3 (DNA damage inducible transcript 3)
- ADAM17 (ADAM metallopeptidase domain 17)
- ADAM9 (ADAM metallopeptidase domain 9)
- SRRM2 (serine/arginine repetitive matrix 2)
- TGM2 (transglutaminase 2)
- AKAP9 (A-kinase anchoring protein 9)
- CHD1 (chromodomain helicase DNA binding protein 1)
- COPA (coat protein complex I subunit alpha)
- CPOX (coproporphyrinogen oxidase)
- UBA6 (ubiquitin like modifier activating enzyme 6)
- NCAPD2 (non-SMC condensin I complex subunit D2)
- PTEN (phosphatase and tensin homolog)
- BCLAF1 (BCL2 associated transcription factor 1)
- PDK4 (pyruvate dehydrogenase kinase 4)
- CITED2 (Cbp/p300 interacting transactivator with ED-rich tail 2)
- FTH1 (ferritin heavy chain 1)
- RBMS2 (RNA binding motif single stranded interacting protein 2)
- BTBD10 (BTB domain containing 10)
- FOXM1 (forkhead box M1)
- AP2M1 (adaptor related protein complex 2 subunit mu 1)
- UBA1 (ubiquitin like modifier activating enzyme 1)
- RIMKLB (ribosomal modification protein rimK like family member B)
- TPM3 (tropomyosin 3)
- PCF11 (PCF11 cleavage and polyadenylation factor subunit)
- SLC7A11 (solute carrier family 7 member 11)
- NBR1 (NBR1 autophagy cargo receptor)
- NUP58 (nucleoporin 58)
- KMT2D (lysine methyltransferase 2D)
- PPP1R15A (protein phosphatase 1 regulatory subunit 15A)
- PHC3 (polyhomeotic homolog 3)
- SRRM1 (serine and arginine repetitive matrix 1)
- TCP1 (t-complex 1)
- FNBP4 (formin binding protein 4)
- MYH9 (myosin heavy chain 9)
- RPS12 (ribosomal protein S12)
- ZNF146 (zinc finger protein 146)
- LUC7L3 (LUC7 like 3 pre-mRNA splicing factor)
- GARS1 (glycyl-tRNA synthetase 1)
- RAD23A (RAD23 nucleotide excision repair protein A)
- ATP5F1A (ATP synthase F1 subunit alpha)
- ATF7 (activating transcription factor 7)
- SNX2 (sorting nexin 2)
- LOC102724023 (glutamine amidotransferase class 1 domain containing 3B)
- ERBIN (erbb2 interacting protein)
- CALD1 (caldesmon 1)
- MBD6 (methyl-CpG binding domain protein 6)
- PELP1 (proline, glutamate and leucine rich protein 1)
- EIF5AL1 (eukaryotic translation initiation factor 5A like 1)
- PAXBP1 (PAX3 and PAX7 binding protein 1)
- LRP6 (LDL receptor related protein 6)
- HUWE1 (HECT, UBA and WWE domain containing E3 ubiquitin protein ligase 1)
- HNRNPDL (heterogeneous nuclear ribonucleoprotein D like)
- RPL21 (ribosomal protein L21)
- SCAF4 (SR-related CTD associated factor 4)
- KDM6A (lysine demethylase 6A)
- CASC3 (CASC3 exon junction complex subunit)
- SNX27 (sorting nexin 27)
- PSME4 (proteasome activator subunit 4)
- RAB6A (RAB6A, member RAS oncogene family)
- MEF2D (myocyte enhancer factor 2D)
- NDUFAF2 (NADH:ubiquinone oxidoreductase complex assembly factor 2)
- MSN (moesin)
- TTC3 (tetratricopeptide repeat domain 3)
- SREK1 (splicing regulatory glutamic acid and lysine rich protein 1)
- BRD4 (bromodomain containing 4)
- YTHDC1 (YTH N6-methyladenosine RNA binding protein C1)
- RBBP7 (RB binding protein 7, chromatin remodeling factor)
- LDHB (lactate dehydrogenase B)

Decreased expression (100):
NLGN1, SEMA3A, PDE4D, ROBO2, PCDH7, SCD, VIM, NAP1L1, MYL12B, IMMP2L, TAS2R14, HNRNPA2B1, NHSL1, GAPDH, TPT1, AHNAK, LRRTM4, ALDH1A1, ERBB4, ERC1, ACTG1, HMGA2, DCBLD2, TMSB10, CUBN,
AGAP1, TRIO, ITGB1, PPP6R3, MGAT4C, FUS, TBC1D5, MTAP, CANX, PITPNC1, RIMS2, USP34, TENM3, WWOX, BCHE, NEBL, EHBP1, RPS24, MACF1, RPLP1, GNAS, RERE, LMO7, ADGRG6, ANKRD12,
RABGAP1L, ZNF638, KCNQ5, ZNF217, SMYD3, HSPA5, RRM2, EXOC4, YAP1, CELF2, ASPH, KDM3A, IFIH1, ERO1A, AP3B1, PARD3, RPL38, DST, NF1, RAD51B, PTK2, SMC4, CMSS1, SPATS2, RPL35A,
PTMA, MARCHF6, RPL34, ASAP1, PDGFC, RASAL2, DYNC1H1, LPP, HNRNPH1, ARID1B, KLF6, TMEM123, CCSER1, R3HDM2, SYT1, VTI1A, ARL15, RPS21, HNRNPU, RAB1A, LRMDA, RBM39, IGF2BP2, PRELID2, MAP4
